# Chlorpyrifos-82 mg/kg in CMC-Rat-Kidney-1d

Organism: Rattus norvegicus
Source: Enrichr library DrugMatrix
Set type: genes differentially expressed in rat or human cells and tissues after a compound
Resource: https://ntp.niehs.nih.gov/drugmatrix/

Up-regulated or higher (296):
Abca2, Abhd14b, Acaa2, Acox1, Adi1, Adora3, Agrn, Agxt2, Ahcy, Ak3, Ankrd46, Anp32a, Anpep, Araf, Arf4, Arhgef18, Arl15, Asxl1, Atp5mc3, Atp5pb, Atp5po, Atp6ap2, Azi2, Babam2, Banf1,
C13h1orf116, C18h18orf32, Camk2n1, Canx, Cbx6, Ccl6, Ccng1, Ccni, Cdh1, Chd4, Chst10, Churc1, Cisd1, Clcn1, Clcnka, Cldn7, Clp1, Cltrn, Cnnm3, Cnot7, Cnpy3, Coa5, Col4a1, Col4a5, Copa,
Cpt1a, Cryz, Cstb, Ctbp1, Ctdsp1, Cubn, Cul3, Cxxc5, Cyb5a, Cycs, Cyp2e1, Cyp4a8, Dapk1, Dgkg, Dhtkd1, Dlat, Dmac1, Dock8, Dram2, Dsp, Egln1, Ep300, Epcam, Eps8, Eps8l2,
Ergic1, Erlin1, Ermp1, Etnk1, Fam111a, Fat1, Fbxw11, Furin, G6pc1, Gc, Gclc, Gdi2, Ghdc, Glb1, Gldc, Glod5, Glyatl2, Golga4, Golga7, Gsta2, Gstp1, Hadh, Hand1, Hcfc1r1, Hectd1,
Hipk1, Hk1, Hmg20b, Hmga2, Hpgd, Hpn, Hrg, Hsbp1, Hspa8, Hspe1, Id3, Idh3g, Immt, Inhbe, Inmt, Irf2bpl, Ivns1abp, Jade1, Jup, Kcnt1, Kdelr1, Kgd4, Khk, Kiaa1191, Kmt2b,
Kmt5a, Kti12, Laptm4b, Ldha, LOC100125365, LOC103690178, LOC366772, LOC685548, Lrba, Lrp2, Macroh2a1, Maf, Maf1, Mal2, Manf, Map3k12, Map4k3, Marchf6, Mat2b, Mbd3, Med25, Mgat3, Mims1, Mmp9, Mrpl9,
Mrps5, Msl2, Msrb1, Myh9, Ncln, Ndrg1, Ndufa3, Ndufa5, Ndufb11, Ndufs7, Nedd4, Nlgn2, Notch2, Npm1, Nptxr, Nr0b2, Nr2f2, Nr2f6, Nudt4, Numa1, Osgin1, Pabir1, Pah, Palm2akap2, Pan3,
Papss1, Pccb, Pck1, Pcmtd2, Pdcd7, Pdk2, Perp, Pfdn1, Pfdn5, Pgcka1, Pias1, Plec, Pnrc1, Popdc2, Ppfibp1, Ppp1cb, Ppp1r1a, Prkra, Ptcd3, Ptpn23, Pttg1ip, Pum2, Pyroxd2, Rad23b, Rai14,
Rap1gap, Rbbp6, Rbm39, Rere, Retsat, RGD1561181, Rhoa, Rmnd5a, Rnf128, Rnf19a, Rnf5, Rnls, Rnpep, Rpl10, Rpl39, Rps10, Rps11, Rps15, Rps17, Rps19, Rps3a, RT1-Da, Sc5d, Scn4a, Sec31a,
Selenof, Selenop, Septin4, Sert1, Sf3b2, Shank3, Slc22a2, Slc25a10, Slc25a27, Slc27a2, Slc2a5, Slc3a1, Slc4a4, Slc6a18, Slc7a7, Slpi, Smpd1, Snx3, Sostdc1, Spon1, Spred2, Sptbn1, Srsf11, Stmp1, Stt3b,
Stx7, Sypl1, Tacr1, Taf4, Tbc1d14, Tcp1, Tfam, Timm13, Tjp1, Tln1, Tmed10, Tmed2, Tmem256, Tmem50b, Tmlhe, Tmpo, Tns1, Top1, Tprg1l, Tpt1, Trim28, Tspan3, Tubb4b, Txn1, Tyrobp,
Ubqln4, Ubr4, Unc5a, Upb1, Uqcrc2, Uty, Vdac2, Vdac3, Vegfa, Vps51, Wbp2, Wsb2, Wwc2, Xylb, Ypel3, Zbtb7a, Zfc3h1, Zfp219, Zfp36l1, Zfp469, Zmynd8

Down-regulated or lower (304):
Taldo1, Fahd2a, Pgk1, Psme4, Ibsp, Cnn3, LOC690109, Pdia3, Mcee, Mgat4b, Pxmp2, Igfbp5, Gng13, Atp1b1, Atp5f1a, Sephs2, Ap2m1, Tagln2, Uqcrh, Tgoln2, Raly, RGD1564906, Acadm, Alad, Suclg1,
Akr1a1, Tff3, Ggh, Rida, Pkig, Psmc1, Eci3, Sdcbp, Mrps25, Aldh6a1, Aadat, Cox7b, Ren, Glul, Rab17, Slc22a12, Galnt2, Ctsl, Gda, Dus1l, Tst, Ubqln1, Bri3, Gatm, Acaa1b,
Akr1b1, Tomm20, Prph, Tnc, Psmc2, Arl2bp, S100a4, Atp6v1f, Tmem150a, Klk1b3, Swi5, Lactb2, Fbln5, Ppp1r18, Kcna2, Dusp2, Comt, Adhfe1, Bcas2, Eef1g, Rrp7a, Fh, Plac8, Chpt1, Eif4g2,
Psma4, Acss2, Lypla1, Lyplal1, Tceal8, Psmb4, Sae1, Phb2, Ccs, Zc3h15-ps3, Samm50, Mgp, Hsd11b2, Id2, Adipor2, Hspa4, Sparc, Id4, Atp6v1a, Pitpnb, Nsun2, Prps1, Tsen34, Aifm1, Hypk,
Tmem252, Htra1, Plpbp, Itm2c, Tagln, Pcbp1, Slc7a12, Cadps2, Abhd17c, Sar1b, Ctsh, Serping1, Bckdhb, Lamtor2, Gpha2, Park7, Pts, Sult1c2a, Rps8, Hprt1, Igfbp3, Srgn, Tm9sf2, Kmt5c, Calm3,
Mrpl27, Timm8a1, PTHR1, Trir, Alas2, Umod, Akr7a3, Lamp1, Cotl1, Lrpprc, C10h5orf15, Crym, Chchd3, Amacr, Spp2, Cwc27, Timm10, Dnaja2, Fxyd2, Gpx3, Uap1l1, Cyb5b, Cmbl, Mrpl43, Apoe,
Ran, Armc10, Plpp3, Slc19a1, Egf, Ndfip1, Galnt11, Lyz2, Ybx3, Pth2r, Nudt16l1, Mgst1, Dao, Atp5f1c, Faap24, Atrnl1, LOC302085, Nit1, Pebp1, Ndufb7, Psmd6, Cxcl12, C1h11orf58, Col6a3, Ezr,
Ehd1, Nedd8, Stat3, Psat1, Rps20, Eif5, Klc1, Gstt3, Snrpb, Cndp1, Tmem183a, Cavin3, Coq7, Odc1, Ppp1cc, Dstn, Dync1li2, Pcolce, Bkgd, Slc22a1, Clta, Psma1, Apoo, Dnajc8, Spp1,
Atp5f1d, Cox5a, Use1, Pdcd2, Snw1, Ywhae, Podxl, Trappc1, Arhgap18, Dusp7, Atp5mc1, Rab11fip3, Aqp7, Mrpl28, Tsc22d1, Ppp2cb, Dpp7, Gucy1b2, Prdx1, Rraga, Tmem223, Zfx, Mmp14, Mpst, Echdc1,
Dcn, H1f0, Psmb3, Acta2, Nme2, Adss2, Rpl29, Etf1, Arpin, Ranbp1, Serp1, Med1, Lrpap1, Pklr, Terf2, Ak2, Calb1, Ldhd, Fkbp1a, Tgm2, Zfp638, Psenen, Snx2, Trappc5, Slc3a2,
Cdc42, Etfb, Rnaset2, Ndufv2, Gsta3, Rpl6, Nfe2l2, Hddc3, Zwint, Npc2, Zdhhc16, Rnf130, Psmd2, Tpm4, Bsg, Tspan1, Fmo1, Slc25a3, Hao2, Mif, Cryab, Ephx1, Rpsa, Sod1, Eef1b2,
Pgam1, Fahd1, Alb, Cd63, Washc3, Acy1, Hmgb1, Smad5, Fbp1, Pacc1, Ugp2, Ybx1, Ndufaf8, Hexa, Mdh2, Zfp354a, Iah1, Pmpca, Fam91a1, Wdr1, Psph, Slc6a8, Cd74, Gbe1, Babam1,
Grhpr, Rbp1, Slc25a4, Fth1
